# H4C14

Organism: Homo sapiens
Source: CM4AI KOLF21J CRISPRi Gene Perturbation Atlas, Harmonizome

Up-regulated genes (219):
CXorf58, MEGF8, AMH, OTC, EZHIP, UGT2A1, TRPM5, TBATA, STMND1, PODNL1, RSAD2, AOPEP, PENK, NCOR2, DUXA, LRRC25, FAIM2, R3HDML, ASAP1, FOXA2, ADGRE3, CALHM5, PTGDR2, VPS8, CIROP,
CSNK2A2IP, SIRPB2, ICAM2, RHCG, SLC9A4, RASA4B, DHRS2, CFAP299, GNRHR, CMTM2, SELPLG, TMEM89, ALAS2, IZUMO3, H4C12, TEKT2, TVP23B, KRTAP10-11, BRINP2, SLC36A3, MICOS10-NBL1, GPT, SLC7A6OS, BAZ2A, KCTD16,
HSPA1L, P2RY4, CCDC50, ADH1B, TF, PILRB, GLRB, F5, CYP4A22, PHOX2A, TSPAN19, B3GALT2, VPS41, PON3, RPL3L, H2AC1, GJA9, GET4, CFAP74, LRRC31, KRTAP7-1, GPR151, SUOX, TMEM235, LAMP5,
NPIPA1, PNLIPRP3, TAS2R46, CTAGE9, CNTRL, ARHGAP15, LEKR1, SLC13A3, RBBP4, CCDC7, HTR4, BCL11A, FCGR2A, PCDHGB4, ZNF593OS, DUSP8, PSG7, ABRA, OIT3, PHTF1, NEURL1, KIDINS220, PREPL, FGR, FBXL22,
CYP27B1, OR2A12, CCDC177, SYCP2, PPP3CB, C1orf141, BSX, CCDC17, HORMAD2, DAZL, UBFD1, WDPCP, MYOCOS, OR13C5, GRM7, PRPH, SLC22A31, BTNL8, ANKRD52, SHOC2, HORMAD1, ECEL1, ACTL6B, NWD2, LRTM3,
HK1, NPFFR1, OR11G2, LCN1, TMPRSS7, RAB7B, ARNT, HCLS1, CD300A, MEP1A, WNT8B, SLC22A11, DRC5, OR52A5, SKIDA1, ULBP3, RTP4, PI16, TMEM31, PRLHR, PTPN20, TLX2, NPIPA3, HRH1, CLEC2B,
ITPKA, FUT6, SRGN, LEMD2, KMO, EDN3, PEBP4, MS4A4A, ZNF831, BROX, PRSS53, CLEC3A, NF1, CD226, AQR, TRAP1, EFCAB9, NR1H4, SPDEF, MR1, DTD2, PCDHA5, IFT122, ASGR2, RD3,
PEX11G, OVOL1, TAC3, PPP1R3A, KCNJ9, FOXR1, PRR18, DNAAF1, STIMATE, GAL3ST2, CACNA1S, PKHD1, LMNTD1, FCN1, MS4A18, POLD3, TNFSF13, TNFSF4, TSPAN1, ATPSCKMT, CX3CR1, SLC25A30, COX7A1, THPO, ZC2HC1B,
SUPT20HL1, SPINK6, APOL6, VTCN1, SPNS2, DNAAF6, EPPIN, CMTM5, SCML4, KCNE1, TMPRSS13, SLC13A2, BORCS5, PPP1R12A, ASB17, HMGCS2, LCT, CGA, C5AR2
